Gene set: CPC006 MDST8 6H-BRD-K12184916-0.63
Species: Homo sapiens
Database: Enrichr library LINCS L1000 Chem Pert
Set type: genes differentially expressed after treatment with a drug or compound
Resource: https://clue.io/

Up-regulated or higher (87):
ULBP1, DAPK1, FOXJ3, ABCF2, CPD, LEPR, STX1A, DERA, TRAPPC3, CHRNG, ARHGEF3, KIF18B, HIGD2A, TM4SF1, CD28, ALG12, DPT, HIGD1B, INPP5D, ITGA7, ATP5PO, MPC2, CDC40, DHRS12, HSD17B11,
NTRK2, CLDN7, HEY1, CCDC85B, ANP32A-IT1, XK, ASAP2, CACNG4, ISYNA1, CBLL1, COL1A1, CAPN10, ZNF10, CCDC6, DDB1, JPT2, KRTAP2-4, APOE, CAPG, GYS1, CSNK1G3, ATP2C1, CXCL5, PKP3, COL4A3,
CEBPD, CASQ1, CFI, RHOV, RAP1GAP, FZD1, CAPN1, DYRK1B, MAGOHB, AP3S2, DNTTIP2, HMGN2, PTK2B, KRT85, UBE2C, AGK, SEC22B, ALG8, B9D2, HCCS, RSU1, BABAM1, PPFIBP1, TBC1D1, AAK1,
CEP72, NUFIP1, WASHC3, KIF2C, HLF, ATP6V0E1, CACNG5, BIRC2, TIMELESS, DKK3, EI24, AASS

Down-regulated or lower (113):
- AADAC (arylacetamide deacetylase)
- AAK1 (AP2 associated kinase 1)
- ABCE1 (ATP binding cassette subfamily E member 1)
- ABL1 (ABL proto-oncogene 1, non-receptor tyrosine kinase)
- ADCY2 (adenylate cyclase 2)
- ADRB1 (adrenoceptor beta 1)
- AFF1 (ALF transcription elongation factor 1)
- AGGF1 (angiogenic factor with G-patch and FHA domains 1)
- AKTIP (AKT interacting protein)
- ALDH9A1 (aldehyde dehydrogenase 9 family member A1)
- ANO10 (anoctamin 10)
- AP1S1 (adaptor related protein complex 1 subunit sigma 1)
- APOC4 (apolipoprotein C4)
- ARHGAP28 (Rho GTPase activating protein 28)
- ARL1 (ARF like GTPase 1)
- ATP8B4 (ATPase phospholipid transporting 8B4 (putative))
- ATRN (attractin)
- ATRX (ATRX chromatin remodeler)
- ATXN7L1 (ataxin 7 like 1)
- BATF (basic leucine zipper ATF-like transcription factor)
- BEX4 (brain expressed X-linked 4)
- BRCA2 (BRCA2 DNA repair associated)
- C14orf93 (chromosome 14 open reading frame 93)
- C6orf62 (chromosome 6 open reading frame 62)
- CA12 (carbonic anhydrase 12)
- CACYBP (calcyclin binding protein)
- CASKIN2 (CASK interacting protein 2)
- CBFA2T2 (CBFA2/RUNX1 partner transcriptional co-repressor 2)
- CCL18 (C-C motif chemokine ligand 18)
- CCND3 (cyclin D3)
- CDC16 (cell division cycle 16)
- CDK5R1 (cyclin dependent kinase 5 regulatory subunit 1)
- CEP170 (centrosomal protein 170)
- CHMP6 (charged multivesicular body protein 6)
- CLSTN1 (calsyntenin 1)
- CNTNAP1 (contactin associated protein 1)
- COX7C (cytochrome c oxidase subunit 7C)
- CPNE3 (copine 3)
- CRB1 (crumbs cell polarity complex component 1)
- CRK (CRK proto-oncogene, adaptor protein)
- CTAG2 (cancer/testis antigen 2)
- CTSE (cathepsin E)
- CXCR3 (C-X-C motif chemokine receptor 3)
- CYP1A1 (cytochrome P450 family 1 subfamily A member 1)
- DHRS2 (dehydrogenase/reductase 2)
- DKK3 (dickkopf Wnt signaling pathway inhibitor 3)
- DPYD (dihydropyrimidine dehydrogenase)
- DSG2 (desmoglein 2)
- DUSP26 (dual specificity phosphatase 26)
- EED (embryonic ectoderm development)
- EID1 (EP300 interacting inhibitor of differentiation 1)
- ELAVL4 (ELAV like RNA binding protein 4)
- EP300 (EP300 lysine acetyltransferase)
- ERGIC3 (ERGIC and golgi 3)
- ESRRA (estrogen related receptor alpha)
- FAM13A (family with sequence similarity 13 member A)
- FKBP4 (FKBP prolyl isomerase 4)
- FPGS (folylpolyglutamate synthase)
- FXYD5 (FXYD domain containing ion transport regulator 5)
- FZD7 (frizzled class receptor 7)
- GAPDH (glyceraldehyde-3-phosphate dehydrogenase)
- GFI1B (growth factor independent 1B transcriptional repressor)
- GJB3 (gap junction protein beta 3)
- GNAT1 (G protein subunit alpha transducin 1)
- GOLGB1 (golgin B1)
- GYG2 (glycogenin 2)
- HADHA (hydroxyacyl-CoA dehydrogenase trifunctional multienzyme complex subunit alpha)
- HSPH1 (heat shock protein family H (Hsp110) member 1)
- HUNK (hormonally up-regulated Neu-associated kinase)
- IDH2 (isocitrate dehydrogenase (NADP(+)) 2)
- IGF1R (insulin like growth factor 1 receptor)
- IL13RA1 (interleukin 13 receptor subunit alpha 1)
- IQSEC3 (IQ motif and Sec7 domain ArfGEF 3)
- ITGA2 (integrin subunit alpha 2)
- KRT31 (keratin 31)
- L1CAM (L1 cell adhesion molecule)
- L1TD1 (LINE1 type transposase domain containing 1)
- LAMA3 (laminin subunit alpha 3)
- LMF2 (lipase maturation factor 2)
- MBOAT7 (membrane bound acylglycerophosphatidylinositol O-acyltransferase MBOAT7)
- MELK (maternal embryonic leucine zipper kinase)
- METTL4 (methyltransferase 4, N6-adenosine)
- MOG (myelin oligodendrocyte glycoprotein)
- MYOZ1 (myozenin 1)
- NIBAN1 (niban apoptosis regulator 1)
- NTRK2 (neurotrophic receptor tyrosine kinase 2)
- P2RY13 (purinergic receptor P2Y13)
- PDE4DIP (phosphodiesterase 4D interacting protein)
- PHGDH (phosphoglycerate dehydrogenase)
- PREPL (prolyl endopeptidase like)
- PRKCI (protein kinase C iota)
- RAB11FIP2 (RAB11 family interacting protein 2)
- RALA (RAS like proto-oncogene A)
- RPAP1 (RNA polymerase II associated protein 1)
- RPL39L (ribosomal protein L39 like)
- RRN3 (RNA polymerase I transcription factor RRN3)
- SCP2 (sterol carrier protein 2)
- SESN1 (sestrin 1)
- SIRAL2 (SIR2 antiphage like 2)
- SMC4 (structural maintenance of chromosomes 4)
- SNX6 (sorting nexin 6)
- TBPL1 (TATA-box binding protein like 1)
- TEX41 (testis expressed 41)
- TMEM258 (transmembrane protein 258)
- UBE3C (ubiquitin protein ligase E3C)
- ZNF783 (zinc finger protein 783)
- ZNF79 (zinc finger protein 79)
- ZNF821 (zinc finger protein 821)
- ZNF83 (zinc finger protein 83)
- ZNF862 (zinc finger protein 862)
- ZNHIT2 (zinc finger HIT-type containing 2)
- ZNHIT3 (zinc finger HIT-type containing 3)
- ZNHIT6 (zinc finger HIT-type containing 6)
